BRD-K59239787
Homo sapiens, Harmonizome dataset LINCS L1000 CMAP Chemical Perturbation Consensus Signatures

Set type: small molecule perturbation
Association: gene-small molecule associations by differential expression of gene following small molecule perturbation
Measurement: gene expression by L1000 assay

Increased expression (194):
OPRPN, NR4A2, AGL, RHOBTB3, OXTR, MOCS1, TBC1D8B, CLIP2, ECE1, APBA3, IER3, LONP1, PLOD3, RBCK1, FXYD2, RALGDS, NFKB1, NUP210, NFIC, KATNIP, SNAI1, SETD5, NID1, CBL, FOXN3,
CHSY1, EIF2AK3, KDM4B, RGS5, CAPN15, PLAT, SMG5, SPRED2, NCOR2, FAM193B, LPO, LMNA, PKN1, CD81, ASTN2, MED12, HTN1, PHAF1, RAB14, KHDRBS3, MYO9B, MYC, GPR12, MYH9, TICAM1,
GMEB1, AVIL, FBXW2, CIZ1, CHST7, ADAM19, RBMS3, SLC16A2, CORO7, CCDC70, RHBDF2, KCTD3, RHOG, TRAF1, MSN, TADA3, INSR, FLT1, CC2D1A, CAV2, EPB41L2, ARID5A, PDGFA, SMR3B, PYGL,
PXDN, HSF1, TNIP2, STRN4, EIF4G2, MED13, LIMD2, GOLPH3, CHORDC1, OLFML2A, SEC63, KTN1, VAC14, GATAD2A, ARSD, BID, SERPINE1, SLC7A1, DNAJB2, RO60, N4BP3, MEX3C, KLF13, DPYSL2, TSC1,
MARCKS, SPRY2, CLEC16A, MACF1, SMR3A, PER1, NEIL1, NAV2, ZMIZ1, TOMM20, CDR2L, KLF7, PTPRZ1, SLC43A3, COL4A1, EDNRB, RC3H2, DTX4, INHBB, RELA, KDM6B, PLK2, PRKN, ALDH7A1, ZFP36L1,
PGF, EPHB3, KRT14, PDGFB, PIK3R2, SYNPO, FOXP3, LINC01963, PRDM14, RGS6, EIF4EBP1, SERPINH1, ENTREP1, BAZ2A, TSPAN12, ARL4C, NUP62, ABTB2, PACS2, WIZ, IPO9, MICALL1, TBKBP1, AGO2, PLOD1,
TANC2, PKM, RASA3, JRKL, SMCO4, HNRNPA3, MECP2, IL36R, SGCE, ZNF395, CDH16, HSPA9, SH3GL1, TRIB3, PLPP3, KIF16B, KDR, GRB10, ORAI2, DPYS, OR7A10, LAPTM5, EZR, TNR, FAM168B,
IFT140, ATP13A1, PRMT2IP, TRAK1, ADAMTS3, MAN1C1, KCNQ1, EPHA1, CARS1, CST2, IER5, SLC22A1, SYNJ2, TRIB2, CYP11B1, TARS1, ESRRG, RRAD, TLE5

Decreased expression (286):
STAMBP, OR7E24, RAE1, CDC45, NDUFS3, FRK, SLC35A1, ADPGK, POLR2G, DYNLRB1, IQCB1, NEB, ATP5MF, TAS2R13, ATP5MG, RTF2, NDUFB8, POLQ, CSTF1, NEIL3, COA1, LANCL1, CDC40, CCR5, DLX2,
POP4, XPA, SECTM1, FIRRM, STMN1, CCN6, PEX13, FKBPL, JAK2, THYN1, KLRD1, IFT46, TMEM62, CEP76, SNX2, NIT2, PSMC1, H2AC8, GTF2H5, PSMA7, CLEC7A, ORC5, CISD1, CASP4, PARP11,
GTF2E1, SAXO6, MRPL22, AGO4, HLA-DMB, ACP5, SUPT4H1, ARSB, IFT25, RPP30, COX17, TMEM106C, PSMB2, GZMB, POLR3K, VDAC3, PSMA6, PRIM1, PSMB9, GRHPR, EIF4E2, CAB39, TAS2R14, DIDO1, IFT52,
RMI1, TFDP2, SEC22A, CENPU, ZBTB6, FAU, ADAMDEC1, SFT2D2, MRPL40, HLA-DRB6, LCMT1, ATOX1, LBR, UFSP2, H2BC21, NEMP1, TRAPPC4, LSM8, NUDT1, RER1, MAGEA8, NUP107, IFNA16, CSN1S1, COPS4,
LDAH, OTULINL, AIMP2, IGSF6, STYK1, POLB, CLEC4A, DHX35, NPL, PRORP, PEX11B, ALOX5, HPF1, ZNHIT3, MAP3K7, GPNMB, TFEC, CENPM, TBC1D30, RPS21, ELOB, CCNB2, RPS15A, FOXA1, NPY5R,
KIF15, CDK5RAP1, RBMX2, GTF3C3, GK3, ATP6V0E1, PLA2G7, RPAIN, NDUFB2, P2RY14, ATXN7L1, VPS35, PSMD1, ANO3, GEMIN2, ZMYM6, PPIH, CCR2, HOXC5, C5orf15, PAGE4, PRKCB, FASTKD2, NUP37, ZNF200,
CD2, MRM2, ZBTB14, PPM1H, IDE, CETN2, STON1, SLC4A1AP, SPC25, PPP1R8, MCTP2, TLR1, RTN1, WIF1, PPA2, MRPL20, VCPIP1, RFC4, PEX3, RBX1, TMCO1, ORMDL2, TSG101, RTCB, KIF18A,
ATP5IF1, PARPBP, UTP6, PSMA4, F2RL3, NUP42, MLX, APTX, FUCA1, PKDREJ, CD8A, PDX1, PSME1, APH1B, HDAC2, DECR1, RPL24, HSD17B11, GPR6, IAPP, NENF, CRTAM, ACTR5, SP110, LDB3,
CLEC10A, PTPRO, OR2B6, CABYR, IFT54, ZNF484, GIN1, RAD51C, CXCL11, POF1B, RYR2, TIMM8B, NCOA4, ELSPBP1, HJURP, BTRC, COXFA4, SLC35F5, HINFP, DPT, POP7, SLC68A1, SMC4, CENPQ, ORC4,
H2BC3, NSUN3, E2F6, STEAP1, GAGE1, CHEK2, CT55, MRPL35, HHIPL2, GNLY, ABHD10, FPR3, VPS41, RAVER2, CCNH, UQCR10, FNTA, MAD2L1BP, SERTAD3, RWDD2A, ADRB2, HLA-DMA, ZPBP, EIF2B3, RPA2,
PRKAA2, SLC5A6, ECI2, S100A13, IFNA14, RAMP1, KRCC1, HMGCL, ITCH, CCL8, KIR3DL1, BBS4, SNX6, MYLK3, NIF3L1, DTYMK, ZNF226, PSMA2, WNT2, PSME2, IQCH, RPA3, H4C1, ATRAID, DCTN3,
AKAP5, ANKMY2, ATP6V1E1, ITGAE, DUT, HOXD13, SMG8, DNM3, RFX3, GZMA, DNAJC8
